Organism: Homo sapiens
Source: Harmonizome dataset NIBR DRUG-seq U2OS MoA Box Gene Expression Profiles
Set type: drug perturbation
Association: gene-drug perturbation associations by differential expression of gene following drug perturbation
Measurement: gene expression by RNA-seq

Increased expression (1):
RPL35

Decreased expression (2):
UTP18, MAP3K14

Gene list: BB-53-SW55_0.01uM
Dose=0.01uM, Glycopyrronium, Muscarinic Antagonists targeting CHRM1, CHRM2, CHRM3 (Novartis, 3494)
Link: https://pubchem.ncbi.nlm.nih.gov/compound/3494
